Organism: Homo sapiens
Source: Harmonizome dataset Tahoe Therapeutics Tahoe 100M Perturbation Atlas
Set type: drug perturbation
Association: gene-drug perturbation associations by differential expression of gene following drug perturbation
Measurement: gene expression by RNA-seq

Increased expression (100):
- AKAP12 (A-kinase anchoring protein 12)
- SPTBN1 (spectrin beta, non-erythrocytic 1)
- UACA (uveal autoantigen with coiled-coil domains and ankyrin repeats)
- HSP90AB1 (heat shock protein 90 alpha family class B member 1)
- SERPINE1 (serpin family E member 1)
- LDHA (lactate dehydrogenase A)
- DSCAM (DS cell adhesion molecule)
- IGFBP3 (insulin like growth factor binding protein 3)
- UBC (ubiquitin C)
- MCL1 (MCL1 apoptosis regulator, BCL2 family member)
- FTH1 (ferritin heavy chain 1)
- AKAP13 (A-kinase anchoring protein 13)
- POTEF (POTE ankyrin domain family member F)
- EEF2 (eukaryotic translation elongation factor 2)
- PABPC1 (poly(A) binding protein cytoplasmic 1)
- TM4SF1 (transmembrane 4 L six family member 1)
- SMAD3 (SMAD family member 3)
- IGFBP4 (insulin like growth factor binding protein 4)
- GPRC5A (G protein-coupled receptor class C group 5 member A)
- MSN (moesin)
- PKM (pyruvate kinase M1/2)
- SPAG9 (sperm associated antigen 9)
- ITGA2 (integrin subunit alpha 2)
- FLNB (filamin B)
- TNIP1 (TNFAIP3 interacting protein 1)
- VIM (vimentin)
- RAB1A (RAB1A, member RAS oncogene family)
- PPP1R15A (protein phosphatase 1 regulatory subunit 15A)
- EFNA5 (ephrin A5)
- ERRFI1 (ERBB receptor feedback inhibitor 1)
- CLTC (clathrin heavy chain)
- ANXA2 (annexin A2)
- MT1X (metallothionein 1X)
- PLOD2 (procollagen-lysine,2-oxoglutarate 5-dioxygenase 2)
- PFKFB3 (6-phosphofructo-2-kinase/fructose-2,6-biphosphatase 3)
- KTN1 (kinectin 1)
- VEGFA (vascular endothelial growth factor A)
- TRIO (trio Rho guanine nucleotide exchange factor)
- USP47 (ubiquitin specific peptidase 47)
- ARHGAP26 (Rho GTPase activating protein 26)
- STC1 (stanniocalcin 1)
- CSNK1A1 (casein kinase 1 alpha 1)
- IQGAP1 (IQ motif containing GTPase activating protein 1)
- CALU (calumenin)
- AXL (AXL receptor tyrosine kinase)
- MYH9 (myosin heavy chain 9)
- ADAM17 (ADAM metallopeptidase domain 17)
- DUSP5 (dual specificity phosphatase 5)
- MYOF (myoferlin)
- MINDY2 (MINDY lysine 48 deubiquitinase 2)
- OPTN (optineurin)
- P4HB (prolyl 4-hydroxylase subunit beta)
- USP34 (ubiquitin specific peptidase 34)
- SOD2 (superoxide dismutase 2)
- CA12 (carbonic anhydrase 12)
- PDLIM5 (PDZ and LIM domain 5)
- TBC1D8 (TBC1 domain family member 8)
- SFTPA2 (surfactant protein A2)
- ADAM9 (ADAM metallopeptidase domain 9)
- ACTN4 (actinin alpha 4)
- EEF1G (eukaryotic translation elongation factor 1 gamma)
- RPL3 (ribosomal protein L3)
- PALM2AKAP2 (PALM2 and AKAP2 fusion)
- CD44 (CD44 molecule (IN blood group))
- GAPDH (glyceraldehyde-3-phosphate dehydrogenase)
- EEF1A1 (eukaryotic translation elongation factor 1 alpha 1)
- DYNC1H1 (dynein cytoplasmic 1 heavy chain 1)
- CMIP (c-Maf inducing protein)
- EIF3A (eukaryotic translation initiation factor 3 subunit A)
- ARHGAP5 (Rho GTPase activating protein 5)
- PICALM (phosphatidylinositol binding clathrin assembly protein)
- HSPA8 (heat shock protein family A (Hsp70) member 8)
- COPB1 (coat protein complex I subunit beta 1)
- HSP90B1 (heat shock protein 90 beta family member 1)
- GBE1 (1,4-alpha-glucan branching enzyme 1)
- LOC112694756 (uncharaterized LOC112694756)
- PFKP (phosphofructokinase, platelet)
- APLP2 (amyloid beta precursor like protein 2)
- EIF1 (eukaryotic translation initiation factor 1)
- RND3 (Rho family GTPase 3)
- RAD23B (RAD23 nucleotide excision repair protein B)
- CORO1C (coronin 1C)
- BIRC3 (baculoviral IAP repeat containing 3)
- NFKBIA (NFKB inhibitor alpha)
- TCIM (transcriptional and immune response regulator)
- PYGL (glycogen phosphorylase L)
- COPA (coat protein complex I subunit alpha)
- BNIP3L (BCL2 interacting protein 3 like)
- VMP1 (vacuole membrane protein 1)
- SERPINB1 (serpin family B member 1)
- TAF15 (TATA-box binding protein associated factor 15)
- ANO6 (anoctamin 6)
- NDRG1 (N-myc downstream regulated 1)
- APP (amyloid beta precursor protein)
- CANX (calnexin)
- PGK1 (phosphoglycerate kinase 1)
- STAT3 (signal transducer and activator of transcription 3)
- OGA (O-GlcNAcase)
- YEATS2 (YEATS domain containing 2)
- PHLDB2 (pleckstrin homology like domain family B member 2)

Decreased expression (100):
- PAPPA (pappalysin 1)
- FTL (ferritin light chain)
- PDE4D (phosphodiesterase 4D)
- NAMPT (nicotinamide phosphoribosyltransferase)
- PTMA (prothymosin alpha)
- TPT1 (tumor protein, translationally-controlled 1)
- BICC1 (BicC family RNA binding protein 1)
- TMSB10 (thymosin beta 10)
- RPS19 (ribosomal protein S19)
- ALCAM (activated leukocyte cell adhesion molecule)
- ASPH (aspartate beta-hydroxylase)
- PTBP3 (polypyrimidine tract binding protein 3)
- EHBP1 (EH domain binding protein 1)
- KYNU (kynureninase)
- HSPA5 (heat shock protein family A (Hsp70) member 5)
- GLIS3 (GLIS family zinc finger 3)
- NCOA7 (nuclear receptor coactivator 7)
- MAML3 (mastermind like transcriptional coactivator 3)
- CXCL8 (C-X-C motif chemokine ligand 8)
- RPLP0 (ribosomal protein lateral stalk subunit P0)
- RPLP1 (ribosomal protein lateral stalk subunit P1)
- ZBTB20 (zinc finger and BTB domain containing 20)
- SLC38A1 (solute carrier family 38 member 1)
- RPS8 (ribosomal protein S8)
- GABRB3 (gamma-aminobutyric acid type A receptor subunit beta3)
- AKR1C2 (aldo-keto reductase family 1 member C2)
- RPL35A (ribosomal protein L35a)
- IMMP2L (inner mitochondrial membrane peptidase subunit 2)
- PDE10A (phosphodiesterase 10A)
- NRG1 (neuregulin 1)
- S100A10 (S100 calcium binding protein A10)
- CSGALNACT1 (chondroitin sulfate N-acetylgalactosaminyltransferase 1)
- THSD4 (thrombospondin type 1 domain containing 4)
- SLC7A11 (solute carrier family 7 member 11)
- WWOX (WW domain containing oxidoreductase)
- RPL38 (ribosomal protein L38)
- ETV6 (ETS variant transcription factor 6)
- DDX60L (DExD/H-box 60 like)
- PARP14 (poly(ADP-ribose) polymerase family member 14)
- ANTXR1 (ANTXR cell adhesion molecule 1)
- PTPRM (protein tyrosine phosphatase receptor type M)
- RPL19 (ribosomal protein L19)
- USP3 (ubiquitin specific peptidase 3)
- IGF1R (insulin like growth factor 1 receptor)
- NR3C1 (nuclear receptor subfamily 3 group C member 1)
- SEMA3C (semaphorin 3C)
- TKT (transketolase)
- AKR1B1 (aldo-keto reductase family 1 member B)
- MBNL1 (muscleblind like splicing regulator 1)
- CYP24A1 (cytochrome P450 family 24 subfamily A member 1)
- TTC28 (tetratricopeptide repeat domain 28)
- ALDH1A1 (aldehyde dehydrogenase 1 family member A1)
- AKR1C1 (aldo-keto reductase family 1 member C1)
- RPL37A (ribosomal protein L37a)
- MYL12B (myosin light chain 12B)
- AUTS2 (activator of transcription and developmental regulator AUTS2)
- RPL13A (ribosomal protein L13a)
- LGR4 (leucine rich repeat containing G protein-coupled receptor 4)
- HNRNPH1 (heterogeneous nuclear ribonucleoprotein H1)
- SMAD2 (SMAD family member 2)
- PDE7B (phosphodiesterase 7B)
- RPL12 (ribosomal protein L12)
- PBX1 (PBX homeobox 1)
- RPS24 (ribosomal protein S24)
- RPS6 (ribosomal protein S6)
- VDAC1 (voltage dependent anion channel 1)
- STXBP5 (syntaxin binding protein 5)
- TFRC (transferrin receptor)
- TNFRSF10D (TNF receptor superfamily member 10d)
- UBB (ubiquitin B)
- PTK2 (protein tyrosine kinase 2)
- CDC42SE2 (CDC42 small effector 2)
- ACSL3 (acyl-CoA synthetase long chain family member 3)
- MT2A (metallothionein 2A)
- DNAJC1 (DnaJ heat shock protein family (Hsp40) member C1)
- AOPEP (aminopeptidase O (putative))
- NCKAP5 (NCK associated protein 5)
- IARS1 (isoleucyl-tRNA synthetase 1)
- EVA1C (eva-1 homolog C)
- RIOK3 (RIO kinase 3)
- MIPOL1 (mirror-image polydactyly 1)
- ANXA1 (annexin A1)
- VPS13B (vacuolar protein sorting 13 homolog B)
- RAI14 (retinoic acid induced 14)
- CUX1 (cut like homeobox 1)
- NME2 (NME/NM23 nucleoside diphosphate kinase 2)
- COXFA4L3 (cytochrome c oxidase associated subunit FA4L3)
- NRP1 (neuropilin 1)
- NALF1 (NALCN channel auxiliary factor 1)
- LMO7 (LIM domain 7)
- NFKB1 (nuclear factor kappa B subunit 1)
- USP15 (ubiquitin specific peptidase 15)
- NCOA1 (nuclear receptor coactivator 1)
- RPL28 (ribosomal protein L28)
- LRMDA (leucine rich melanocyte differentiation associated)
- GPRIN3 (GPRIN family member 3)
- MCU (mitochondrial calcium uniporter)
- NASP (nuclear autoantigenic sperm protein)
- SRSF7 (serine and arginine rich splicing factor 7)
- NFIB (nuclear factor I B)

Set: L-Eflornithine (monohydrochloride)_A549
L-Eflornithine (monohydrochloride) perturbation in A549 cell line (Tahoe Therapeutics)
